# sulfamethizole-2536

Organism: Homo sapiens
Source: Harmonizome dataset CMAP Signatures of Differentially Expressed Genes for Small Molecules
Set type: small molecule perturbation
Association: gene-small molecule associations by differential expression of gene following small molecule perturbation
Measurement: gene expression by microarray

Increased expression (97):
- A4GNT (alpha-1,4-N-acetylglucosaminyltransferase)
- ACRV1 (acrosomal vesicle protein 1)
- ADAM12 (ADAM metallopeptidase domain 12)
- ADRA2C (adrenoceptor alpha 2C)
- AGGF1 (angiogenic factor with G-patch and FHA domains 1)
- ALDH4A1 (aldehyde dehydrogenase 4 family member A1)
- APPBP2 (amyloid beta precursor protein binding protein 2)
- ASPH (aspartate beta-hydroxylase)
- ATP2A3 (ATPase sarcoplasmic/endoplasmic reticulum Ca2+ transporting 3)
- ATP7B (ATPase copper transporting beta)
- AUTS2 (activator of transcription and developmental regulator AUTS2)
- BET1L (Bet1 golgi vesicular membrane trafficking protein like)
- C3orf18 (chromosome 3 open reading frame 18)
- CD22 (CD22 molecule)
- CDC42BPA (CDC42 binding protein kinase alpha)
- CHN2 (chimerin 2)
- CHRNA9 (cholinergic receptor nicotinic alpha 9 subunit)
- CORO2B (coronin 2B)
- CRMP1 (collapsin response mediator protein 1)
- CRY2 (cryptochrome circadian regulator 2)
- CSNK1G1 (casein kinase 1 gamma 1)
- CTAG2 (cancer/testis antigen 2)
- DGKG (diacylglycerol kinase gamma)
- ELAVL3 (ELAV like RNA binding protein 3)
- EPHA5 (EPH receptor A5)
- EPHB2 (EPH receptor B2)
- EPS8L1 (EPS8 signaling adaptor L1)
- ERAP1 (endoplasmic reticulum aminopeptidase 1)
- ERBB2 (erb-b2 receptor tyrosine kinase 2)
- FASTKD4 (FASTK mitochondrial RNA regulator 4)
- FEZ2 (fasciculation and elongation protein zeta 2)
- FLJ11292
- FZR1 (fizzy and cell division cycle 20 related 1)
- GRK5 (G protein-coupled receptor kinase 5)
- GRTP1 (growth hormone regulated TBC protein 1)
- GSPT1 (G1 to S phase transition 1)
- GSTA1 (glutathione S-transferase alpha 1)
- HCRTR2 (hypocretin receptor 2)
- HLCS (holocarboxylase synthetase)
- HOXB3 (homeobox B3)
- HUS1 (HUS1 checkpoint clamp component)
- ID4 (inhibitor of DNA binding 4)
- IDS (iduronate 2-sulfatase)
- IL36RN (interleukin 36 receptor antagonist)
- ISYNA1 (inositol-3-phosphate synthase 1)
- JAK3 (Janus kinase 3)
- LDB3 (LIM domain binding 3)
- LECT2 (leukocyte cell derived chemotaxin 2)
- LOX (lysyl oxidase)
- LRFN4 (leucine rich repeat and fibronectin type III domain containing 4)
- MAS1 (MAS1 proto-oncogene, G protein-coupled receptor)
- MCAM (melanoma cell adhesion molecule)
- MDK (midkine)
- MDM2 (MDM2 proto-oncogene)
- MRPS18C (mitochondrial ribosomal protein S18C)
- MTCP1 (mature T cell proliferation 1)
- MTHFR (methylenetetrahydrofolate reductase)
- NKX3-1 (NK3 homeobox 1)
- NR0B1 (nuclear receptor subfamily 0 group B member 1)
- PAPPA2 (pappalysin 2)
- PBXIP1 (PBX homeobox interacting protein 1)
- PDE4D (phosphodiesterase 4D)
- PFKFB4 (6-phosphofructo-2-kinase/fructose-2,6-biphosphatase 4)
- PKNOX1 (PBX/knotted 1 homeobox 1)
- PLA2G6 (phospholipase A2 group VI)
- PLCG1 (phospholipase C gamma 1)
- POFUT1 (protein O-fucosyltransferase 1)
- POM121L9P (POM121 transmembrane nucleoporin like 9, pseudogene)
- RAE1 (ribonucleic acid export 1)
- RIPOR1 (RHO family interacting cell polarization regulator 1)
- RPL23AP32 (ribosomal protein L23a pseudogene 32)
- SDHB (succinate dehydrogenase complex iron sulfur subunit B)
- SEC14L5 (SEC14 like lipid binding 5)
- SEMA4C (semaphorin 4C)
- SETBP1 (SET binding protein 1)
- SIX2 (SIX homeobox 2)
- SLC4A4 (solute carrier family 4 member 4)
- SMAD5 (SMAD family member 5)
- SMTN (smoothelin)
- SNPH (syntaphilin)
- SRF (serum response factor)
- ST3GAL2 (ST3 beta-galactoside alpha-2,3-sialyltransferase 2)
- STK3 (serine/threonine kinase 3)
- STOM (stomatin)
- STS (steroid sulfatase)
- TBXA2R (thromboxane A2 receptor)
- TDRD12 (tudor domain containing 12)
- TGFB1 (transforming growth factor beta 1)
- THNSL2 (threonine synthase like 2)
- TIMP2 (TIMP metallopeptidase inhibitor 2)
- TPSAB1 (tryptase alpha/beta 1)
- TRAPPC9 (trafficking protein particle complex subunit 9)
- TRMT44 (tRNA methyltransferase 44 homolog)
- VAMP2 (vesicle associated membrane protein 2)
- ZFHX2 (zinc finger homeobox 2)
- ZNF235 (zinc finger protein 235)
- ZNF646 (zinc finger protein 646)

Decreased expression (98):
ABCA5, ADGRE2, ADORA3, AMT, ANKFY1, ARSB, ASPN, BAK1, BTBD18, CCDC106, CCL4, CCRL2, CD101, CD70, CD82, CEP131, CHMP7, CHRNB1, COL19A1, CORT, DNAJC1, DNAL4, EEF1A2, ERN2, F8,
FAM120C, FAM13C, FAM86C1P, FBXW4P1, FGGY, FLT4, FRMPD1, GARRE1, GJA1, GNG3, GPRC5C, GRAMD1B, GTF2I, HAAO, HDHD3, HSPB6, IFNA14, KANSL1L, KIAA0319L, KLF1, KLF2, KRT81, LIN7A, LNPEP, LOC100287590,
MAP3K3, MAPK3, MINDY3, MRPL28, MTSS2, MYOC, NACA2, NAG18, NCKAP1L, NNAT, NOL10, NUDT2, OLAH, OLR1, OPRPN, PCDH12, PGP, PODNL1, POMZP3, PYGB, RNF122, RNF2, RNF39, RUSC2, SLC15A3,
SLC27A5, SLFN12, SPATA2L, SPRYD7, STEAP4, STX1A, SULT1B1, TAF13, TAS2R10, TESPA1, TIGD6, TRAPPC14, TRMT9B, TTLL1, VEGFB, VEGFC, VPS33A, XAB2, ZBTB6, ZNF350, ZNF37BP, ZNF862, ZNHIT2
